SARS-BatSRBD_0Hour_23935999_GSE47960
Homo sapiens, Harmonizome dataset GEO Signatures of Differentially Expressed Genes for Viral Infections

Study: GSE47960
Link: http://www.ncbi.nlm.nih.gov/geo/query/acc.cgi?acc=GSE47960
Set type: virus perturbation
Association: gene-virus associations by differential expression of gene following viral infection
Measurement: gene expression by microarray

Increased expression (300):
LOC730183, LOC285074, RP9, MED27, NDUFA3, HLA-G, TAF15, ELOVL1, CDK2, BCAT2, NFKBIE, ATPAF2, CORO1B, SWAP70, NUBP1, AAAS, GSTZ1, ARHGAP8, GJA4, WDR45, COPE, ACAD9, SDE2, SLC25A26, SLC35B1,
FASTKD3, FOXL1, PSMB2, TM4SF5, CLDND1, PITHD1, MBOAT7, DDIT3, PMM1, IFNAR1, EMG1, RPL13A, SNIP1, ATP5F1B, CARD19, PTP4A2, MPV17, BTG2, SFT2D3, POLR1D, SPRY1, NDUFS6, PMPCA, MPPE1, EXOSC7,
IMP4, BFAR, LPAR1, CNTNAP3B, POLR2F, COX8A, STAP2, AIP, C8ORF60, ANO10, YIPF2, TSN, P2RX4, ACADS, PCCB, ZNF2, KAT7, STOML2, DGCR6L, TAPBPL, ZBTB34, RNF113A, S100A3, RNF121, GCFC2,
PLIN5, PSEN1, VKORC1L1, PTPN6, ST6GALNAC1, KLHDC3, ZNF623, MAB21L4, STK17A, AAMP, SLPI, ITCH, NTAQ1, UBQLN1, PSMG2, MIR124-1HG, KBTBD2, SRSF3, STAG3, YWHAE, GSPT1, THOC3, SPRING1, MRPL12, ZNF26,
RNF181, ING1, DHDDS, RIPK2, ZNF200, NSDHL, ZNF394, MEA1, PITPNB, KTN1-AS1, SERTAD3, CRB3, HLA-DMB, CARS1, DDX39B, SLC27A5, RAB5C, MPDU1, PFDN5, SLC25A38, CTDSP1, UBE2L6, ST7-AS1, SNTB1, SCNN1D,
PFKFB3, TIMM23, C8G, P2RX5, NANP, CYP2A6, ATP6V0E2, NOP2, NUP88, TMEM101, AKR7L, TMEM179B, NFX1, CD40, AVL9, RNF25, RPS6KA3, DGKE, ABT1, COPS3, UBA52, COX7A2L, PPIB, AZU1, BABAM2,
NUP160, METTL26, LOC100505502, CBX4, SNX5, RMP64, MYADM, ALAD, MRPL54, STX3, COG8, JUNB, MXD3, SULT1A4, SAMD8, USP18, ZNF57, GABARAP, THTPA, RNASEH1, RPL18, AFMID, CS, TST, PSMC5,
MRPL43, NMRAL1, BCL2A1, FUS, WTAP, HSPA13, MRPL46, TIMM17B, RNF39, PEF1, PIN1, GGT7, COMMD7, MT1F, PICALM, PQBP1, PDK1, LOC440292, GTF2E1, ZNF555, SARS1, SH3GLB2, TRAF6, ACTR1A, POLR2J,
ZNF222, EDARADD, CLP1, HNRNPF, DBNDD2, LY6G5C, PES1, AKR7A2, HSH2D, KCMF1, MAD2L1BP, DMAC2L, USP46-DT, CAPN1, ALDOC, ING2, COMMD4, ERI3, ASH1L-AS1, ZBTB11, SEC24C, GUK1, SLC25A13, DESI2, CDS2,
MARS2, PIGL, PPP3CB, GALE, UBC, PCGF6, BCL7B, HRCT1, SRD5A1, STX8, MRPS7, GARS1, SLC5A11, SERPINB9, PARP10, RMC1, AGFG2, TSFM, NRL, DCTN5, ELK1, BCL2L13, ROGDI, PTRHD1, SNHG16,
PRKAG1, LOC100507022, STT3A, AKIRIN1, CXorf38, NDUFA9, HDAC1, TBX19, SDC4, NOP14-AS1, RASSF7, SNAPIN, TMEM62, TEX10, NHP2, POLE3, PSME1, RNF111, SLC25A25, GEMIN7, DENND3, RPS27, FARSA, PSMC3, ZNF567,
EIF2S2, LOC388242, GRHPR, TCEAL5, HIGD2A, ASB7, IER5L, COPZ1, MRPL55, BTF3, PTPRE, PATL1, IFI27L1, RPL31, ARFGAP2, TSLIG3C, SIVA1, PSMD3, STIP1, HNRNPC, LOC646626, MB, POLR1C, CDPF1, SPSB1

Decreased expression (300):
USP33 NAIF1 COX10 DBT CHTOP SLC5A1 LPGAT1 SLMAP SOBP ATP11C POU2F1 MED14 YIF1A NCOA5 EGR4 MAGI3 PHF21A NSD1 TMEM178B VPS4B RYBP PARP2 DBR1 ARSJ GTF2A1
MAP3K7 RAB14 KAT14 ANGEL2 CAMSAP2 NXF1 TAOK3 TRAF3IP2 TAMM41 METTL13 FIGN AEBP2 USP54 FBXO27 C19orf12 FLVCR1 ZYG11B ASXL2 RNF7 ANKIB1 ATF7IP FAM111A UBXN7 HELZ GRHL2
THAP8 SYNRG SMARCA5 PPP2R5E MDM2 NBPF3 ELP6 ANKRD18A EEIG2 TAB3 GEMIN5 ZNHIT6 UBN2 LIMD1 ADARB1 UBB MARVELD2 NLN LCOR SLC60A2 DDX52 HIF1AN ERCC6 TAB2 SEC24A
VIPAS39 MBOAT2 HEXIM1 LUC7L NBPF14 HTATSF1 DNAJC21 TPTE2P1 MEIS1 BTBD7 PPP1R12A TUBGCP3 DIS3L2 LOC645166 TMEM42 CYB5R1 DKFZP564C152 ELMO2 RCOR3 KDM5D NMNAT1 DENND11 ZNF573 FNBP1L REST
CCDC6 PRDM10 UBQLN2 DDX6 AMPD3 SYNJ1 PIP4K2B NOM1 PTPN11 FOSB STXBP5 FBXO11 ATP13A3 PBRM1 RFX7 SLITRK6 ANKRD17 TMA16 CTCF KLF11 ARID4B PTBP3 YES1 GOLM2 GAPVD1
PRPF38B ZFC3H1 SORT1 TLN2 BLOC1S6 METTL21A SYNCRIP LUC7L2 RBM8A RNF32-DT TNRC6B RASSF4 TMEM43 GTF2IRD1 TPRN CARD6 PPM1H TMED8 BLCAP FAM114A1 HARBI1 TRERF1 SIKE1 TAPT1 UTP3
RAB10 PPP2R3A FRAS1 C14orf93 CSNK1G3 TMOD3 ARNT PTPN12 ACE2 INTS9 HS3ST1 ZBTB40 SPOP RPP25L ATP1B3 RPAP2 HSPA1A EHF ZNF346 GPRASP3 SLC44A1 ARHGEF12 MTDH TGFBR2 MYO5A
TMEM181 SAMHD1 TIAL1 ARL8B IL20RB FNBP1 PCDH7 MINDY1 TMCC1 RAPH1 CPEB3 FITM2 ZNF234 CBX1 SLC5A6 ST3GAL2 ZNF37A UQCRFS1 C5orf24 OIP5-AS1 WDFY3 RIN2 SLC39A11 TBL1XR1 ATP2B4
CDC40 TENT5A KHDC4 CLCN3 ATP10D KDM5A PPT2 CCDC90B TFCP2 TUG1 GALNT11 NLK DYNC1LI2 DUSP6 SCRT1 TLK1 TRIM45 HS2ST1 ZNF606 SYNC PUS7L LYPD5 TIGD2 EXOC3 RNASEL
DHX33 FAM120A STRAP ATAD2B TOMM40L CRLF3 MADD MOB1A RALGAPA2 MED13L BRD8 AP1G1 LPIN2 FIP1L1 PTK2 PIP4K2A IFIH1 ZFX CEP68 ANKRD50 ARID5B CCNI BRMS1L ZNF506 SACK1B
SP110 NR3C1 TNPO3 LSM14A RHBDD1 BPTF INTS6 PLA2G12A ZNF462 UHRF2 CLCC1 AMPH GPATCH8 EMC1 DDAH1 ISL1 SLC16A4 ATP23 ZC3H13 PRKCI ZSWIM1 LINC00324 CSTF2T MID2 CDON
KAT6B SECISBP2L ASPH GIT2 USP9X MUC16 EIF1 KLHL9 SETD7 LCE5A NAA50 NAV1 PRRC2C DR1 FRYL CDC42BPA ZNF594 HIRIP3 YTHDF3 KRT10 NFYA TSLIG3A TXNDC17 CHD6 UBE2Q2P1
